# PAPOLB

Organism: Homo sapiens
Source: CM4AI KOLF21J CRISPRi Gene Perturbation Atlas, Harmonizome

Up-regulated genes (283):
ACKR1, ACP3, ACTN2, ADAM33, ADAMTS4, AK9, ALKAL1, ALOX12, ALOX15B, ARHGAP20, ARHGAP44, ARR3, ARX, ASB11, ASB5, ATP13A4, AZIN2, B4GALT4, B9D2, BAHD1, BDKRB2, BHMT2, C20orf96, C21orf91, C22orf42,
C2CD4D, C2orf66, C2orf72, C3orf22, C4orf50, CACNA1D, CALHM5, CALN1, CAPN2, CAPNS1, CASQ1, CATIP, CATSPERH, CCDC158, CCDC62, CCNK, CCR4, CD160, CD1C, CD226, CD80, CDH26, CEMP1, CEP70, CFAP141,
CFAP299, CFC1, CNGB3, CNR2, CNTF, CNTN5, COA6, COL2A1, COL5A1, CRB2, CREG1, CRHBP, CSE1L, CTRC, DDI1, DGCR6, DNAI4, DOCK9, DRD2, DRD3, ECE2, EGFL6, EGR3, EMCN, ESR1,
EXD3, F2, FAIM2, FAM161B, FAM168A, FAM177B, FAM178B, FBXW11, FCER1G, FGF9, FLNB, FMO2, FSIP1, GAK, GATA1, GATA2, GATA3, GBP4, GBX2, GC, GDF10, GET1, GLUD2, GMCL2, GMNC,
GMPS, GNGT2, GOLGA8Q, GPAT2, GRM6, GTF2H5, H1-6, HMX3, HUS1B, IDO1, IGFL2, IL1A, IL1RAPL2, IL6, INHBB, ISCA1, ITGAD, ITIH2, ITIH3, ITIH4, KCND1, KCNJ13, KCNJ15, KCNN4, KHDC3L,
KIF2B, KLHL26, KLK6, KRT17, LAMB3, LAMP5, LCN2, LENEP, LHX4, LHX8, LRRC38, LSP1, MAGEB17, MAP1S, MAPKAPK2, MESP1, MEX3A, MEX3C, MORC1, MS4A13, MSC, MT3, MTA2, MUC16, MYOM2,
MZB1, NDUFAB1, NFIX, NHERF4, NIBAN3, NLRP10, NLRP3, NOTO, NPPC, NTN5, OPLAH, OR2B6, OR2I1, OR3A1, OR4M2, OR52N2, ORC3, OSGIN1, PADI1, PCDHA7, PCDHB6, PDYN, PDZD8, PHLPP2, PHOX2A,
PLET1, PNLIPRP2, PNMA8A, PODN, POTEJ, PPDPFL, PRDM16, PRG4, PRODH2, PRR35, PTGER1, PTGS2, PTH, PTK6, PTP4A1, PTPRQ, QNG1, RAB40AL, RAMP3, RAX, RBM46, RDH8, RETNLB, RHOXF2, RIBC1,
RIMS1, RIOK1, RTL5, SAA1, SAMD7, SCFD2, SDF2L1, SELENOH, SEPTIN14, SEPTIN6, SERPINB3, SETD7, SFXN3, SH3PXD2A, SLC16A11, SLC22A9, SLC2A9, SLC36A3, SLC38A3, SLC4A10, SLC52A1, SLC6A20, SLC7A9, SNX29, SNX33,
SPCS2, SPHK1, SRPK3, ST18, STAB1, STRA8, SUMO1, SUSD2, SYNRG, SYP, SYT15, TAS2R43, TBC1D26, TBC1D28, TCEA3, TDRD12, TDRP, TECRL, TEKT5, TGM3, THEM6, TIPE1, TMC2, TMEM119, TMEM204,
TMEM88, TMEM89, TMPRSS11F, TOMM20L, TPBGL, TREM1, TREML1, TREX2, TRIM17, TRPM1, TSKS, TSPYL2, TTC24, TTC9B, UBE2L5, UCP3, UMOD, UQCC5, VAT1L, VCAM1, VCX3B, WFDC8, WFDC9, YIPF7, ZIM2,
ZMAT5, ZNF492, ZNF507, ZNF619, ZNF823, ZNF835, ZNHIT3, ZPLD1
